# LRRK2 GLY2019SERG2019SMUTATION KNOCKIN HUMAN GSE36321 SAMPLE 1688

Organism: Homo sapiens
Source: KEA3, kinase perturbations GEO library
Content: genes that change after a single kinase is perturbed (GEO study)

Genes (265):
ABAT ACADM ACKR3 ACTL6A ANOS1 ARGLU1 ARL4A ARL6IP1 ATP5PD ATP5PF AUTS2 BNIP3L BTF3 BTG1 C2CD5 CALM1 CAMLG CBX1 CCNG1 CCNI CD24 CDKN1B CDKN1C CFL1 CIRBP
CKB CLNS1A CNIH1 COL1A2 COX5A COX6A1 COX7A2 COXFA4 CRABP1 CRMP1 CS CSPG5 CTNNB1 DCTN3 DCX DCXR DDR1 DDX5 DEK DHFR DLL3 DPYSL2 DPYSL3 DTX4 EDNRB
EEF1D EEF2 EFNB2 EIF1B EIF3E EIF3L EIF4A2 ENC1 ENY2 FGFR3 FKBP3 FZD10 FZD7 GAPDH GAS1 GDI1 GLDC GLI3 GNG10 GOLGA6L5P GPX4 GSTA4 H1-10 H2AC25 H2AZ2
H2BC12 H2BC5 H3P6 HERC2P9 HMGB2 HMGCR HMGN2 HNRNPA0 HNRNPA1L2 HNRNPA1P10 HNRNPA2B1 HNRNPH1 HOXA2 HOXB2 HS3ST3A1 HTRA1 ID4 IFITM2 IFITM3 IMPDH2 INA INSM1 IPO7 IRX5 JAG1
JAM3 KIF1B KIF5C LBR LDHA LGR4 LOC728825 LRIG1 LRPPRC LTA4H LUC7L3 MAD2L1 MAP1B MARCKS MARCKSL1 MAT2B MATR3 MEIS2 METTL9 MICU2 MIR1244-3 MKNK2 MORF4 MORF4L1 MRPS27
NAP1L1 NBPF10 NBPF15 NDFIP1 NDUFB1 NELL2 NES NET1 NIPSNAP2 NMU NOP53 NR2F1 NR2F2 NSA2 NXN OAT ODC1 OLA1 PABPC1 PABPC3 PABPC4 PAX6 PBX1 PBX3 PCDH8
PCNA PEBP1 PGD PHB2 PIK3C2B PIK3R3 PKD1P1 PKIA PLP1 PNRC2 POU3F2 PPP1CC PRKAR1A PRKRA PRSS23 PSIP1 PTCH1 PTPRZ1 QARS RBMX RCBTB2 RCN2 RLIM RPL10A RPL11
RPL12 RPL13 RPL14 RPL17 RPL22 RPL23 RPL26 RPL27 RPL28 RPL29 RPL3 RPL30 RPL31 RPL34 RPL36 RPL36A RPL37 RPL4 RPL5 RPL9 RPLP0 RPLP0P6 RPLP1 RPS15 RPS15A
RPS16 RPS18 RPS20 RPS25 RPS27 RPS27A RPS3 RPS5 RPS8 RTL8C RTN3 RWDD1 SARAF SKP1 SLC25A3 SLC25A5 SLC25A6 SLC2A1 SLC35E2B SLC6A10P SLC6A8 SOBP SOCS2 SOD1 SOX11
SOX3 SPG11 SRP9 SRSF11 STMN2 TAF10 TAF7 TAGLN3 TLE4 TMEFF1 TMEM123 TMSB15A TNPO1 TOMM20 TOX3 TPT1 TRIM24 TRIM28 TRIM8 TRMT5 TSPAN13 TSPYL1 TSPYL4 TTYH1 TUBA1A
TUBB2B TXNIP UBA1 UBA2 UBQLN2 UQCRB VCAN WASF1 WDR82 WNT5A YTHDF3 YWHAQ ZBTB18 ZIC1 ZNF423
